# Gimeracil

Organism: Homo sapiens
Source: Enrichr library LINCS L1000 Chem Pert Consensus Sigs
Set type: genes differentially expressed after treatment with a drug or compound
Resource: https://maayanlab.cloud/sigcom-lincs/#/Download

Up-regulated or higher (248):
PDGFD, RCN2, CTSE, LY86, RFK, ENOPH1, DOK5, COMMD8, ERG, TOX, CRK, TBX2, C5AR1, LY96, PLP1, LYPLA1, CPQ, LAPTM5, GNAS, LDB2, FXYD5, CDH5, RGS4, TM6SF1, DCTPP1,
SLC35A5, THBS1, TMPRSS4, CFI, ANKRD46, FABP5, A2M, GJA1, EGLN3, PRPF4, RFTN1, SLC5A6, CD74, CXCL14, CCK, ACKR3, OPHN1, IER3IP1, MARCKSL1, FABP7, CA2, AQP9, RGCC, KLF2, CTSS,
CYB5A, IFT52, GUCY1B1, EMP2, LMO2, GAP43, RELN, BCL2A1, ASH2L, RPL26L1, MYBPC1, SCG5, CXCL8, POLR2I, SAMSN1, RUBCNL, RBM3, CDH3, AK4, UBE2E3, EGR3, AHCY, RGS5, TREM1, RBP1,
TYRP1, SPARC, PLPBP, PLN, AOC1, FGF1, PSMA3, LEFTY1, CTSH, FAR2, ICAM2, BCAT1, NDUFAB1, CD52, PLGRKT, CD300A, SPINK2, ITM2C, NSG1, ASPN, RABEPK, PNO1, TFPI, MRPL15, CLDN10,
BMP4, PPP2R3C, PKIA, TAGLN2, MAGT1, RAB15, ARHGDIB, GGH, SRPX2, OLFML3, NUDT21, ADORA2B, GCA, GATM, STOM, HOPX, CEMIP, CSF2RB, TYROBP, RHOB, COX5B, ESR1, ISG15, ISG20, BMP6,
MMP9, HBB, TXNDC9, TPBG, PLAUR, ATP6V1G1, LAMP5, GABARAPL2, PEX2, GSTO1, CRABP1, APOC2, CNIH1, LXN, MT3, THBD, PYCARD, UCHL1, SYNGR2, GALNT6, PDCD10, RGS1, PTX3, MRPL13, B3GALNT1,
BAALC, PXMP2, IFRD2, CRABP2, BGN, CD302, SDC2, RGS3, LGMN, SEMA4C, STK38L, MPZL2, SRGN, ARPP19, JMJD6, ERGIC3, MECOM, SUMO3, S100P, SST, FCGBP, CALML5, CGRRF1, POLE3, POLR2L,
TOR1A, ENY2, RSL24D1, NEBL, LY6H, IFITM1, MMP1, NDFIP1, MT1E, BTG3, COX7B, AMPH, MAB21L2, HIGD1A, PLPPR4, MTUS1, ALCAM, AZIN1, HSPA2, SPRY2, ITGB1BP1, FZD6, TXNL1, LYZ, FOXG1,
CEACAM5, LRRC17, RNASE1, GOLT1B, PLS3, IDH2, KLK6, TPGS2, GINS2, IER5, SELENOT, CD53, OLFM4, PSMA7, ATP5PD, BMX, CD200, EPHB2, HILPDA, ENTPD1, CXCL12, OLFM1, MNAT1, COMMD10, PPP1R16B,
CD69, TPM4, SELL, DLK1, GPX2, BTK, EVI2A, CRYZ, RAB32, CLEC11A, LPAR1, CD93, PNMA2, IFITM3, GPER1, CLIC5, SERPINB9, TFRC, MREG, PCLAF, PADI2, MYL12A, RPRD1A

Down-regulated or lower (240):
KCTD5, MOCOS, ARHGAP17, LYST, STC1, TPSAB1, DGKA, CRISP3, COBL, KCNK3, NOSIP, ZBTB20, CXCL9, EIF3A, GOLGB1, CDK5RAP3, TBX3, CHKA, PFKM, ACACA, CDC20, NKX3-1, NBPF10, PPFIA1, ADAMTS1,
METTL17, PNN, MICAL1, BTAF1, LGALS2, DGCR2, SNX1, KRT17, BACH2, ASNS, HOXC6, PPP3CA, OGT, GPATCH8, MAGED1, BCAT2, RERE, UBE3B, TXNIP, PI4KA, CRTC3, WLS, FUBP1, FLRT3, KLHL21,
NSUN5, COL15A1, VPS45, COL7A1, MEN1, CLK2, TES, SLC6A8, IRS2, TPSB2, SLC38A1, UPF2, AZGP1, SIRT3, SERPINE2, BAZ2A, SMARCA2, PLCL2, KLK2, SMTN, MAP3K5, CRISPLD2, NAV3, CHGB, COL4A5,
GABBR1, KRT14, CDA, MACF1, CPB1, ZBTB40, PMP22, DHDDS, NOTCH2, UPF3B, TSPAN13, STK26, NVL, AHNAK, YLPM1, PLXNB2, SUN1, GNL2, CARMIL1, ANKRD11, PYGB, SPEN, SNRNP200, KRT7, MAD1L1,
USP47, STIP1, ENAH, CLGN, NUPR1, GADD45A, FBLN1, PARP2, SLC26A2, MAMLD1, PALLD, KTN1, ACO1, DNAJC12, EPHX2, SLC3A1, CCR7, MTMR3, DEGS1, SVIL, LEF1, ZSWIM8, CTSZ, ARG2, LGR4,
DHRS1, PFKP, SFRP1, NKTR, KANK2, PGGHG, CRYAB, ERCC5, ABCC4, APOD, MAGEB2, SYNE1, TRIP12, METTL3, GLG1, PILRB, MYO10, COL4A6, CREB3L2, FABP6, ACKR1, BTG1, CHRDL1, HDAC4, BPHL,
PNISR, SACM1L, WASF2, EPB41L3, SERPING1, P3H2, IGHMBP2, MAGEA6, NDRG1, MAF, SETD5, CDCP1, TIAM1, SCGB2A2, OFD1, PACSIN2, MAN2C1, PPME1, EZR, MAOB, AKAP9, MTCL1, GSTA1, RTN3, MAP7,
FKBP11, ULK1, RHOBTB3, MID1, SIDT2, NUMA1, PNKP, MAGEA12, KLK3, KMT5B, IGFBP6, LAMB1, ADARB1, OGA, AOC3, DNAJC6, INPP5A, EIF2AK1, DSP, RBPJ, ZNF638, KRT18, CCNL2, MYLK, MAGEA1,
CRYBG1, MAGEA3, GAK, CXCL13, PRKCZ, ABL1, BICC1, TAX1BP1, NEK9, SF3B2, DMTF1, UBR4, ZDHHC11, PERP, SLC3A2, RBM47, CCL19, HSPB8, AXL, ODC1, CD40, AKAP8L, ASCC2, PDZK1IP1, KIF5B,
NCOA1, TGFBR3, ZZEF1, TUG1, AIFM1, KIF1B, CPM, CHN1, LUC7L3, SEC24C, GNA11, NOTCH2NLA, PLEC, ACADVL, PSME4
